Organism: Homo sapiens
Source: Harmonizome dataset CMAP Signatures of Differentially Expressed Genes for Small Molecules
Set type: small molecule perturbation
Association: gene-small molecule associations by differential expression of gene following small molecule perturbation
Measurement: gene expression by microarray

Increased expression (100):
ACTC1, ADCY10, AFF2, ALDH1L1, ARTN, ATP2A1, B3GNT4, BUB1, CACNB1, CCR8, CDK18, CLBA1, COL11A1, COL2A1, COQ8B, CRTC1, CYP3A5, DAB2, DNAJC4, DNASE2B, DOCK5, DUSP6, ECM1, EFR3B, EGR4,
EMP1, ENTPD2, ERCC2, FGFR1, FOLR2, GAS7, GK, GLP1R, GLRA3, GLYAT, GP1BB, GPR137, GREB1L, GTPBP1, HEMK1, HERC4, HHLA1, HKDC1, HSF2BP, IFI27, IL1RN, ITGB3, IVL, KRT8, LBH,
LILRA6, LILRB3, LIMCH1, LINC00652, LTK, MGAT3, MINAR1, MST1, MYH6, NCOR2, NF1, PAX8, PBXIP1, PER1, PHF1, PIDD1, PIM2, PLA2G3, PLAC4, PLIN2, PML, PPP2R5B, PRLH, PSCA, RASIP1,
RASSF9, RHOBTB2, RND1, RNF39, RUBCNL, SERHL2, SLC1A1, SLC9A8, SMR3A, SPARCL1, SPHK2, SSX3, STS, SWAP70, TBXT, TERT, TRH, TRIM10, TRIM31, UCHL1, UNC5B, ZIM2, ZNF154, ZNF423, ZNF862

Decreased expression (98):
- EHMT1 (euchromatic histone lysine methyltransferase 1)
- KRI1 (KRI1 homolog)
- TGFBR3 (transforming growth factor beta receptor 3)
- YY2 (YY2 transcription factor)
- NPY4R (neuropeptide Y receptor Y4)
- POLR1HASP (POLR1H antisense, pseudogene)
- SLIT2 (slit guidance ligand 2)
- KCNN4 (potassium calcium-activated channel subfamily N member 4)
- CHM (CHM Rab escort protein)
- VASH2 (vasohibin 2)
- RIC8B (RIC8 guanine nucleotide exchange factor B)
- STX1A (syntaxin 1A)
- UBTD1 (ubiquitin domain containing 1)
- SNORA21 (small nucleolar RNA, H/ACA box 21)
- ADAM15 (ADAM metallopeptidase domain 15)
- C11orf21 (chromosome 11 open reading frame 21)
- FADS2 (fatty acid desaturase 2)
- IFT140 (intraflagellar transport 140)
- TBC1D19 (TBC1 domain family member 19)
- H3C6 (H3 clustered histone 6)
- KPNA5 (karyopherin subunit alpha 5)
- TARP (TCR gamma alternate reading frame protein)
- GUCY1B2 (guanylate cyclase 1 soluble subunit beta 2 (pseudogene))
- COX6A2 (cytochrome c oxidase subunit 6A2)
- MRPS18C (mitochondrial ribosomal protein S18C)
- CAMK1 (calcium/calmodulin dependent protein kinase I)
- MBTPS2 (membrane bound transcription factor peptidase, site 2)
- TRDMT1 (tRNA aspartic acid methyltransferase 1)
- TSC22D4 (TSC22 domain family member 4)
- MNX1 (motor neuron and pancreas homeobox 1)
- BTBD8 (BTB domain containing 8)
- GNA13 (G protein subunit alpha 13)
- FGF13 (fibroblast growth factor 13)
- RHBDD3 (rhomboid domain containing 3)
- MVP (major vault protein)
- GPR19 (G protein-coupled receptor 19)
- VIPR1 (vasoactive intestinal peptide receptor 1)
- ARHGEF17 (Rho guanine nucleotide exchange factor 17)
- ARHGAP4 (Rho GTPase activating protein 4)
- TMEM209 (transmembrane protein 209)
- FLT4 (fms related receptor tyrosine kinase 4)
- CAMK4 (calcium/calmodulin dependent protein kinase IV)
- GPRIN2 (G protein regulated inducer of neurite outgrowth 2)
- FURIN (furin, paired basic amino acid cleaving enzyme)
- IFNA17 (interferon alpha 17)
- MDM4 (MDM4 regulator of p53)
- MOB3B (MOB kinase activator 3B)
- EPN1 (epsin 1)
- YIF1B (Yip1 interacting factor homolog B, membrane trafficking protein)
- RNF126P1 (ring finger protein 126 pseudogene 1)
- AKR1B1 (aldo-keto reductase family 1 member B)
- GPATCH2L (G-patch domain containing 2 like)
- FAM131A (family with sequence similarity 131 member A)
- C19orf73 (chromosome 19 open reading frame 73)
- TRAIP (TRAF interacting protein)
- CYP26A1 (cytochrome P450 family 26 subfamily A member 1)
- CFAP70 (cilia and flagella associated protein 70)
- TBKBP1 (TBK1 binding protein 1)
- ASAP1-IT1 (ASAP1 intronic transcript 1)
- EFNA3 (ephrin A3)
- SDS (serine dehydratase)
- H4C6 (H4 clustered histone 6)
- H1-4 (H1.4 linker histone, cluster member)
- TENT5C (terminal nucleotidyltransferase 5C)
- ALOX12P2 (arachidonate 12-lipoxygenase pseudogene 2)
- REM1 (RRAD and GEM like GTPase 1)
- ERCC4 (ERCC excision repair 4, endonuclease catalytic subunit)
- SLC43A1 (solute carrier family 43 member 1)
- IQSEC2 (IQ motif and Sec7 domain ArfGEF 2)
- FKBP1B (FKBP prolyl isomerase 1B)
- SORBS3 (sorbin and SH3 domain containing 3)
- OSGIN1 (oxidative stress induced growth inhibitor 1)
- LIF (LIF interleukin 6 family cytokine)
- TCTA (T cell leukemia translocation altered)
- RIBC2 (RIB43A domain with coiled-coils 2)
- PPP1R3C (protein phosphatase 1 regulatory subunit 3C)
- RHPN1-AS1 (RHPN1 antisense RNA 1)
- CYP2B7P (cytochrome P450 family 2 subfamily B member 7, pseudogene)
- SPACA9 (sperm acrosome associated 9)
- RPGRIP1L (RPGRIP1 like)
- PCBP4 (poly(rC) binding protein 4)
- DGKE (diacylglycerol kinase epsilon)
- H4C1 (H4 clustered histone 1)
- CWF19L1 (CWF19 like cell cycle control factor 1)
- MTERF4 (mitochondrial transcription termination factor 4)
- FNTB (farnesyltransferase, CAAX box, subunit beta)
- PRR4 (proline rich 4)
- LONRF3 (LON peptidase N-terminal domain and ring finger 3)
- GAMT (guanidinoacetate N-methyltransferase)
- RAB3A (RAB3A, member RAS oncogene family)
- XDH (xanthine dehydrogenase)
- VIM (vimentin)
- KLRG1 (killer cell lectin like receptor G1)
- KCTD20 (potassium channel tetramerization domain containing 20)
- IL12RB1 (interleukin 12 receptor subunit beta 1)
- GTF2I (general transcription factor IIi)
- HROB (homologous recombination factor with OB-fold)
- DNAJA4 (DnaJ heat shock protein family (Hsp40) member A4)

Gene set: flumetasone-3610
